Organism: Homo sapiens
Source: Harmonizome dataset LINCS L1000 CMAP Chemical Perturbation Consensus Signatures
Set type: small molecule perturbation
Association: gene-small molecule associations by differential expression of gene following small molecule perturbation
Measurement: gene expression by L1000 assay

Increased expression (387):
RPS23, RPL7A, RPS18, RPS10, RPL41, TNFAIP1, RPL23A, NFKBIL1, PIP4K2B, MBTPS1, PBX2P1, PLXNA3, CENPO, TYRO3, RPLP0, TDP1, NOS2, ZNF106, LMO1, TGM2, TRAPPC10, GPR107, MYL7, CELP, TET3,
TMEM164, DKKL1, FAM168B, MACROH2A2, MTHFSD, RPL31, BCL2L11, SYT5, CTRL, CDK5R1, FAM222B, UNC119B, PTCRA, MYL10, NOX5, GDPD2, CRTC1, C6orf47, ZBTB7B, ELK1, ATF7IP2, PCDHA5, SLC35C1, DUSP3, DTX3,
YIF1B, SLC18A2, BCL2L2, INS, PDIA5, RPL27A, SLC18A3, RPL30, CHST3, ENPP2, TSPYL4, MSL3, TCF3, HLA-DOA, BTNL3, PAIP2B, PPP6R2, EPN1, MC1R, CES1, LIMK1, RAB35, DST, KLK14, GUCA1B,
PAPPA, RPL32, TREML2, RPS14, CIDEC, PSKH1, SCMH1, SMARCC1, RPL39, KLK12, CYP4F12, APLP1, POGK, MBL1P, SLC7A6, CCL22, ILRUN, MALL, SYNE2, KDM2A, PJA1, TRPM4, RAPGEFL1, RPL21, RPL9,
PEX2, CLPS, SLC25A28, CCDC134, TAF6L, TATDN2, RETSAT, RNF8, TNPO2, PACS2, RPS15, LIPE, RPS24, ABCA6, PRDX6, CPA1, MAPK14, PNLIPRP1, EHBP1, PTPN21, SSH1, DIO3, PRMT7, SF3B4, CALY,
CFL1, DDX24, PLEKHJ1, KHSRP, PCDHB3, ATAT1, TCF15, APOA4, PITX3, MED9, GRIK5, DENND4B, BLTP2, PEX5, SLC9A6, PLTP, TCP11L1, PLCB2, AGPAT2, CLCN1, NAP1L3, IGFALS, CYB5R2, FAM20B, RPS4X,
MYO1D, VIL1, RGS6, POMC, KRT3, B4GALT4, ALOX15, ABI2, DARS2, RAB11FIP1, SLC9D1, TBKBP1, NKX2-1, SLC9A5, ALDH3B1, SAMD4B, EEIG1, TAOK2, ITSN1, ZBTB39, MYH7B, CDX2, RPS15A, RPL4, ROM1,
VAPB, PPP2R5D, LPCAT3, PDIA2, TONSL, B4GAT1, SOX2, CBX6, MVD, MYO7A, NAAA, RBM4, SLC26A2, MDN1, DNASE1, SIT1, STX2, PRKCG, ITPKB, RPLP1, ITPK1, ERCC2, R3HDM1, SETD1A, PAX9,
ACVR1B, BRPF1, ZKSCAN3, INSRR, USP6NL, UBE3B, AP3B1, PPP1R1A, ERC2, ZNF672, FEZ2, PITRM1, PNPLA6, SYK, SLC5A6, RPS13, AQP7, MELTF, CCNH, CCDC70, TBC1D22A, ASCC3, GPR173, TPR, TAC3,
LRP8, IGFBP2, RBM34, SEPTIN8, AFG2B, GBX1, RXRA, TPSD1, TSPAN1, ITFG1, IQGAP1, PTPRS, FIRRM, CTRB2, DONSON, IHH, TBC1D1, KCNC2, UNC93B1, ZNF646, DOC2B, NOS3, CDK5RAP2, USP7, HNF1A,
UPK1B, DOLK, SLC38A12, ARK2N, PSTPIP2, ATAD2B, GAB2, TNNC1, INF2, SLC6A2, MPPED1, CTSZ, CD1A, MYOZ1, AARS1, AKAP13, HERC1, CDKN2B, WDR4, NCAPH, FANCE, CRHR1, XRCC1, AGER, EDC3,
KCNK5, SPHK2, B9D2, MDC1, GIGYF2, ARHGEF11, PRKD3, SENP3, HLA-DQB2, PITPNM1, CLDN6, TRIM16, CCL17, ACTL7A, GLI1, IGFLR1, PCDHB13, ALS2CL, CLIC3, WNT10B, LIG3, TRPC4AP, SH3BP1, JPT2, IBA57,
DDAH2, THADA, KLC2, DSC2, CDV3, GTF3C4, VWA7, MDFIC, TULP4, OR7A10, TACO1, ZNF592, B3GNT3, ACACA, KLK11, MTOR, NPAS1, WDR62, OR1F2P, CALB2, BAHD1, FER, NAB2, BORCS8, CUZD1,
HACL2, MYO1E, SACK1E, NOTCH3, PNLIPRP2, GNAT1, DNASE1L2, PDGFB, ATP2B4, TNS4, FBXO46, ZC3H13, TMPRSS2, S1PR2, C3orf36, PUS3, PYY2, NADSYN1, ELL, CTIF, ECE2, KCNAB3, RTF1, SLC29A1, ACTR1A,
NKX2-8, ATXN7L3B, ADAMTS13, ZNF609, PCYT1A, UPF1, RPS6KB2, ARAP2, NKX3-1, EIF5B, GPD1, KDELR3, CCL13, TSPAN8, FSTL3, SEMA3B, USP39, NHLH1, PPIG, CACTIN, EPB41L4B, SLC6A7, CYTH1, CYB561, ITPKC,
ISOC1, LMO3, SLC7A10, CELA2B, GRK1, PRDM4, OSBPL11, SST, PPIA, PALLD, DAG1, IL18BP

Decreased expression (366):
TMEM50A, MMP27, TCP10L, NME1, LINC00588, FAM76A, PYCR1, CCDC30, GRM6, COL8A2, TECTA, ST8SIA3, FRMPD4, PRKG1, GRM7, CA1, ABI3BP, LGALS13, IFNA14, IFNA4, ATG10, LATS1, KLHL29, SCGB1D1, AK5,
UNC5C, TRPC3, GRIA3, LDLRAD4, SLC25A6, SLC5A4, CACNB2, TRPM2, ZBTB44, PPP1R9A, GRM5, CSN3, CUL5, CHD2, MC2R, IFNA10, STC2, ZNF345, TAS2R13, HECW1, CNKSR2, WRNIP1, ASIC1, TSPAN9, LGALS3,
CNGB3, ZFP2, SCIN, TYMS, S100A11, SPTLC3, DNAJC28, IFNA5, KCNJ3, VEZT, MAGIX, GPR6, NLGN1, GDF15, HS3ST3B1, FAABTP, TSPAN5, AMELX, NPY2R, SH2D3C, SNRPN, CFAP68, POLR1D, FAM110B, H2AX,
FBXO4, RALGPS2, KCNE4, TAS2R4, NBEA, CTSL, SDC1, MSTN, PPT1, CACNB4, KRT31, PPFIBP1, EMID1, KRABD4, BTN1A1, SNRPA1, SCN1A, CROCCP3, ZIC4, DYM, BTBD18, SP4, NRIP3, CLCN5, PYHIN1,
GABRA6, EXPH5, TRPC6, PLXDC1, CTAGE11P, YARS2, DLG2, PCLO, F2RL3, EYA1, FOXI1, EGLN3, KCNJ2, TRIM9, PPEF1, SNRPF, LOC100130331, DIAPH3, SDCBP, RACGAP1, EOLA2-DT, ACSL6, IFNA21, MID2, REXO2,
ISL1, ENOX1, ASCL3, AMPD3, EVC, TEX41, SPTA1, TBC1D29P, RSRC1, CYP2U1, NANOG, ITGA4, ZFP30, KRIT1, GP6, PAX4, GCLC, GRM3, SYTL2, WDR45B, SKP2, PROCR, WSB1, CFAP69, OR2B2,
ANXA2, FGF20, WSCD2, NMBR, H2BC14, ASPSCR1, RELN, HTR2C, NME6, SLC22A2, SIGLEC15, ZWINT, OR7E24, OGG1, GPR18, MAB21L1, IFNA1, PSG1, PYCARD, ZNF280B, SLC45A2, ADAMTS6, CCR8, TAS2R14, MATCAP2,
SP100, ARMC9, ZNF205-AS1, SSR2, RBPMS, LINC00339, NRIP2, FOXN2, TMOD2, VPS11, NEK1, SNRPE, MYOC, GDF11, DCAF4, BTG4, CCDC198, ECI1, PLK2, SMIM14, FGF12, MCM3, AIPL1, INPP5B, DIS3,
INCENP, IFNA7, POLR2J4, AZGP1P1, GYPC, KLHL28, KCNA1, PAIP1, STAG3L4, FAM186A, LRRC37A4P, SUB1, CDKN2A, H1-0, CCZ1B, UQCR10, NEB, TMCO1, FZD4, ARHGAP29, HSD17B7, MED4, TEAD1, DENR, CNIH4,
ADGRV1, GDF10, SUMO4, GABRA2, MRPS30, DNAJB14, KRTAP2-4, KCNJ10, OGFOD3, CDH7, COPZ1, CTAGE1, CLEC4E, GRM1, C1orf105, IKZF3, HNRNPH1, SEC14L3, PCDH11X, HADHB, KCNMA1, ZNF74, MUC7, ZNF12, LRRC37A3,
PPFIA4, TULP3, TANC2, RABL3, PHC3, ITGA1, GUSBP3, RIC3, FAM204A, IL37, GABRA4, EPPIN, ENO1, MACROH2A1, PHLDA1, RPS25, ATG14, ARPC1B, GOLGA6A, EIF3H, FGF4, TAF1D, MICU1, CYSLTR2, ULBP1,
PSMA4, HRK, TUBB6, JHY, AMOT, KRAS, LINC00652, NOX4, TAS2R8, CYP39A1, IFFO1, PSD3, GHR, PLA2R1, GNG13, DYNC2LI1, ZNF623, ANO3, NRN1, ARL15, TSPO2, SEMA3A, SEPTIN2, KCNJ8, PPEF2,
PLA2G4C, FNBP1L, MC5R, HMMR, ITPR1, ADAMTS3, IL1A, FLCN, H2AZ1, GNL3L, ATP5MG, PAFAH2, PPP1R12B, RAB40B, ZMAT5, RUNX2, ECT2, FAR2, MRPS15, ZNF257, HCN4, N4BP2L2, VDAC3, LRRTM4, PATJ,
RAPGEF4, GTPBP10, STAG2, ARL6IP5, NPBWR2, TOP2A, TRPC5, TMX1, IFT46, ZNF695, C1orf174, KIRREL1, ZNF223, IKZF2, COX8A, DDI2, CTDSPL, ZFHX4, EDNRA, CNR2, MBTD1, FN3KRP, MCM6, MAGOHB, COX16,
MDH2, ZP2, APAF1, HHIPL2, CADM4, CCNB1IP1, ARFGAP3, ABCB7, NPY6RP, RPA1, ZNHIT1, RB1CC1, HLA-F-AS1, SEC14L1P1, TMEM51, AZGP1

Gene list: BRD-K99119142
